Organism: Homo sapiens
Source: Harmonizome dataset CMAP Signatures of Differentially Expressed Genes for Small Molecules
Set type: small molecule perturbation
Association: gene-small molecule associations by differential expression of gene following small molecule perturbation
Measurement: gene expression by microarray

Increased expression (100):
ACE, CYP2C9, ISG20, MMP25, PART1, PTGIS, NPIPB15, ARNT2, VIPR2, CYP3A7, LILRA4, ITGAM, MAP2K6, PDE3B, SH3BP1, MAP3K13, PHC3, AGPAT4, BRME1, SIRT4, SLC2A11, BET1L, KCNMA1, PLEKHG3, QPCTL,
DEPP1, CNN1, PTGES, STAT2, FCN1, LRIG1, PALM, KIAA0040, MUC5B, CTSG, CA7, MRC2, CEACAM4, TJP3, GAB1, FMO6P, CHRNA2, RND1, PDE6B, OASL, CCL11, INA, SLC15A2, PLAAT2, DHX34,
TTLL4, HRG, PTGDS, SERPINB3, MPPE1, SNCG, GRAMD1B, NR4A2, PRB1, KIF26B, DDIT4, DDX3Y, ARID4B, CLDN8, CLPS, BCL2A1, POU2F2, IL11, PDE4B, LRP1, ANXA10, LRRN3, TNFSF15, TFEB, RGS5,
SOX15, DMXL2, BMP7, FNDC4, STC1, MYO15A, LSS, PLA2G3, CD4, CYP3A5, CDK18, CALML3, GAS2, A4GALT, DMBT1, SMOX, GJB5, PCSK6, PIK3R5, SPAG8, PTCH1, CDH8, THY1, HR, CLCA1

Decreased expression (98):
- ACTR8 (actin related protein 8)
- ADRB2 (adrenoceptor beta 2)
- AMIGO2 (adhesion molecule with Ig like domain 2)
- ASAP1 (ArfGAP with SH3 domain, ankyrin repeat and PH domain 1)
- ASAP1-IT1 (ASAP1 intronic transcript 1)
- ATAD5 (ATPase family AAA domain containing 5)
- ATG16L1 (autophagy related 16 like 1)
- BBS7 (Bardet-Biedl syndrome 7)
- BRIP1 (BRCA1 interacting DNA helicase 1)
- CABYR (calcium binding tyrosine phosphorylation regulated)
- CCDC6 (coiled-coil domain containing 6)
- CCN2 (cellular communication network factor 2)
- CCNB2 (cyclin B2)
- CENPE (centromere protein E)
- CEP295 (centrosomal protein 295)
- CHRM3 (cholinergic receptor muscarinic 3)
- CHRNA5 (cholinergic receptor nicotinic alpha 5 subunit)
- CPAP (centrosome assembly and centriole elongation protein)
- CYP27A1 (cytochrome P450 family 27 subfamily A member 1)
- DCBLD2 (discoidin, CUB and LCCL domain containing 2)
- DEPDC1 (DEP domain containing 1)
- DLGAP5 (DLG associated protein 5)
- DNAJA4 (DnaJ heat shock protein family (Hsp40) member A4)
- EGR2 (early growth response 2)
- EML4 (EMAP like 4)
- EXOC6B (exocyst complex component 6B)
- FGD6 (FYVE, RhoGEF and PH domain containing 6)
- GALK1 (galactokinase 1)
- GBX2 (gastrulation brain homeobox 2)
- GLS2 (glutaminase 2)
- GPR176 (G protein-coupled receptor 176)
- GTF2A1 (general transcription factor IIA subunit 1)
- H1-3 (H1.3 linker histone, cluster member)
- H2AC17 (H2A clustered histone 17)
- H3C3 (H3 clustered histone 3)
- H4C3 (H4 clustered histone 3)
- HMMR (hyaluronan mediated motility receptor)
- HROB (homologous recombination factor with OB-fold)
- HSPA14 (heat shock protein family A (Hsp70) member 14)
- IFNAR1 (interferon alpha and beta receptor subunit 1)
- IGFLR1 (IGF like family receptor 1)
- KCNS1 (potassium voltage-gated channel modifier subfamily S member 1)
- KIAA1549L (KIAA1549 like)
- KIF20A (kinesin family member 20A)
- LIFR (LIF receptor subunit alpha)
- LINS1 (lines homolog 1)
- LIPG (lipase G, endothelial type)
- MBNL3 (muscleblind like splicing regulator 3)
- MCC (MCC regulator of Wnt signaling pathway)
- MEFV (MEFV innate immunity regulator, pyrin)
- MFHAS1 (multifunctional ROCO family signaling regulator 1)
- MFSD6 (major facilitator superfamily domain containing 6)
- MMP3 (matrix metallopeptidase 3)
- MN1 (MN1 proto-oncogene, transcriptional regulator)
- MOXD1 (monooxygenase DBH like 1)
- MXRA8 (matrix remodeling associated 8)
- NDC80 (NDC80 kinetochore complex component)
- NEK2 (NIMA related kinase 2)
- NR1D2 (nuclear receptor subfamily 1 group D member 2)
- NUP62CL (nucleoporin 62 C-terminal like)
- P2RX4 (purinergic receptor P2X 4)
- PADI1 (peptidyl arginine deiminase 1)
- PAQR3 (progestin and adipoQ receptor family member 3)
- PIGQ (phosphatidylinositol glycan anchor biosynthesis class Q)
- PIMREG (PICALM interacting mitotic regulator)
- PLEKHA2 (pleckstrin homology domain containing A2)
- PLEKHO1 (pleckstrin homology domain containing O1)
- PLK1 (polo like kinase 1)
- POLR3D (RNA polymerase III subunit D)
- PSRC1 (proline and serine rich coiled-coil 1)
- PWAR5 (Prader Willi/Angelman region RNA 5)
- QSER1 (glutamine and serine rich 1)
- RASL11B (RAS like family 11 member B)
- RASSF1 (Ras association domain family member 1)
- RRAGB (Ras related GTP binding B)
- SAYSD1 (SAYSVFN motif domain containing 1)
- SERPINE1 (serpin family E member 1)
- SIRAL2 (SIR2 antiphage like 2)
- SKI (SKI proto-oncogene)
- SLC22A14 (solute carrier family 22 member 14)
- SLC46A3 (solute carrier family 46 member 3)
- SLC9A8 (solute carrier family 9 member A8)
- SMPD2 (sphingomyelin phosphodiesterase 2)
- SPC25 (SPC25 component of NDC80 kinetochore complex)
- SUZ12P1 (SUZ12 pseudogene 1)
- TANC2 (tetratricopeptide repeat, ankyrin repeat and coiled-coil containing 2)
- TIMP4 (TIMP metallopeptidase inhibitor 4)
- TIPARP (TCDD inducible poly(ADP-ribose) polymerase)
- TMEM156 (transmembrane protein 156)
- TOMM22 (translocase of outer mitochondrial membrane 22)
- TRDMT1 (tRNA aspartic acid methyltransferase 1)
- TRPV6 (transient receptor potential cation channel subfamily V member 6)
- TTPAL (alpha tocopherol transfer protein like)
- TUBA3C (tubulin alpha 3c)
- UBE2S (ubiquitin conjugating enzyme E2 S)
- UNC93B1 (unc-93B1 regulator of TLR signaling)
- WFDC2 (WAP four-disulfide core domain 2)
- ZW10 (zw10 kinetochore protein)

Gene list: 0173570-0000-3690
